MCF7 AMISULPRIDE 10NM 24H
Homo sapiens, Enrichr library Sciplex Drug Perturbation Signatures 2025

Set type: genes differentially expressed after treatment with a drug or compound
Resource: https://jaspar.elixir.no/

Up-regulated or higher (500):
PTMA, BAZ1A, ST8SIA4, INTS1, TMPRSS4, DENND1A, BRI3BP, ZNF652, NCAM2, ROCK2, LIN54, APP, BLM, SRSF4, FOXO3, LUC7L3, DAND5, PI4KA, API5, NECAB1, DARS1, OPHN1, SYNJ2BP, ZNF786, SMIM14,
HMGN1, FRYL, GEN1, TANC2, VPS13A, DCDC2, CDC25C, MDN1, RPL13A, PSPC1, GPR137B, SPPL3, RPL28, MAP4K3, SLC39A6, RPL19, MSH2, SGCG, RBM15, APRT, PRRC2C, GNGT1, CALCR, PPP1R12A, DNAJC1,
FHIT, ALMS1, NCKAP5, STAG2, EPRS1, HSP90B1, MLPH, BMP5, TMEM183A, TFF1, GOLM2, RPS17, UNK, SOX4, NBPF15, CREB1, DOCK4, NAT8, RPL37A, ARHGAP35, ATP9A, MAP3K13, SLC25A1, CEP135, RPL8,
GIPC1, PSMD8, SLTM, RPL7A, BICRAL, MAVS, PGR, MED13, CLTC, CADM1, NT5C2, DNA2, BACE2, KMT2C, RPS5, PRKCSH, QKI, ASPM, MTDH, SNX24, FANCI, RPL14, HSP90AB1, ERH, PTPRK,
AMBRA1, FANCM, VAV3, TK1, ANKRD26, CELF1, FLNA, MCM4, NUSAP1, GPATCH8, RPS11, EXOSC5, ACBD6, LRIG1, TFF3, TMEM44, RPL23, MPP2, TMEM132A, CMIP, KCNK1, DSCAM, JMJD1C, BRCA2, ZSCAN5A,
PSMD14, KRT80, PTPRE, WDPCP, RPSA, MKI67, YES1, TAB3, ADAR, L2HGDH, UBE4B, PKN2, NELFA, COG4, STT3B, CUEDC1, SLC39A11, NBEAL1, ROCK1, CYP20A1, RPL18A, TGOLN2, PRR11, PIGU, TM7SF3,
TNPO3, CACUL1, KIF11, CBX3, COX7A2, BCAP31, THRB, TRIM56, CNNM2, TBC1D31, LRCH3, LCOR, MFSD12, GTF2I, ZNF75A, JAK1, PSMB1, PAN3, SETD3, MORF4L1, PTPN1, SPRED2, PPP1CA, IQCE, MAPK3,
LPP, STMN1, MYL6, COMMD10, SCAMP2, CELSR2, COG5, RAB22A, TUBA1B, P4HB, ZDHHC17, MMS22L, SLC12A2, NFE2L2, ATP2C2, CFDP1, LARGE1, TSC2, ZDHHC24, RNF115, FOXN3, LRRFIP1, BRIP1, KPNA2, RPN1,
DUSP16, PHB1, LARP4B, CRADD, CAMSAP1, NCAPG2, MACF1, PCDH7, ICA1, DNAAF5, UTRN, PPP3CA, SMARCC1, SIDT1, BCAS4, DENND4C, FAF2, RPL23A, MACROD1, DAG1, ARID4A, ACTN4, SCAI, RASSF3, HMCN1,
GREB1, PSMA7, DCAF6, FAM120A, AKAP9, PSMA5, TTC3, TRPS1, R3HDM2, ATP5F1C, TUBD1, LIN52, ST6GALNAC2, PRPF38B, SGO2, NUP210, RPLP1, IQGAP1, YIPF4, TMEM192, EIF4H, MRPS31, BBS4, POLH, ATG7,
SMIM44, NUMA1, KRIT1, VEZT, ELF2, CLIP1, KMT2A, PPIB, USP34, RPS16, GDI2, BARD1, PRXL2A, RAB8A, SPINT1, GLRA3, ARSD, RPN2, CHURC1, MTCH2, UPF2, TMSB4X, MARVELD3, ATRNL1, CYP1B1,
TMEM64, FANCA, TRIO, XPO6, MRPL48, PPIG, NALF1, RAD21, MYO16, LMAN2, ENOX2, OLA1, MACROD2, NEBL, QRICH1, KAT6B, PPM1H, ASAP2, CST3, DCP2, TMPO, EIF4G3, SETDB1, RPL9, HMMR,
PGCKA1, CEP152, LARS2, BSG, SEMA3C, NSD1, NUP214, PTGES2, CCNI, MRPL13, SLC9A2, REEP3, USP1, RPS2, ABHD2, TRIM37, NCOA2, SPTBN1, SYNCRIP, LONRF2, SLC38A10, RREB1, GXYLT1, FANCD2, RPS21,
FBXW11, RPL30, MIS18BP1, RPS6, NOLC1, PHIP, TIMCC, THADA, TMEM117, CANT1, SUFU, PHTF2, PTGES3, FGD4, PBX3, KIF18B, IDE, TIMELESS, ATAD2, POTEF, TOP2B, GMPS, NOS1AP, ISG20L2, UQCRQ,
RPS28, NDUFA13, MLH1, CALU, AHNAK, CABLES2, RPL11, LMBR1, ST7L, ACOT7, TRIM33, PCNA, ARHGAP10, ARHGEF12, COA1, ARL8B, ISOC1, PMEPA1, RAD51C, ARID1A, PA2G4, UBR5, REV3L, GAPVD1, EPB41L5,
DCAF7, TANC1, SIL1, DIAPH3, ZNF518A, STIP1, LRPAP1, ERBB3, IMMP2L, DOCK5, NDC80, RPL12, ABL2, UGGT1, SNX9, PRELID1, DLG1, PTBP3, DCUN1D4, BABAM2, ERBIN, POLG2, GNA11, SYNE2, CDC27,
RABEP1, SEC63, IVD, PRC1, DNAJB6, RDX, KDELR2, KLHL42, LRPPRC, NF1, TPR, NKAIN1, WAC, RBM33, TUBB, ZNF367, CATSPERB, ECHDC2, CTNNA1, PRPF8, LRIF1, PPP4R3A, SHISA9, TIAM1, PABPC1,
IPO4, COL5A1, RBL1, MUC16, ARRDC1, KDELR1, SPATS2, CDKAL1, IGFBP5, ZSWIM6, HELZ, ATXN1, BCKDHB, CD46, SRPK2, RPLP0, ESR1, SACK1B, FBXO9, APOLD1, FAF1, SET, RPL15, WNK1, ALCAM,
RPS23, POGZ, EIF4G1, PANK3, GAPDH, EP300, KIF14, PAXX, H2AZ2, PPT1, FXYD3, GNA14, CCDC47, CDV3, PPP1R13B, RAPGEFL1, LMNB1, CTSD, OTUD7B, SLC6A14, ERC2, CERS6, ATP8A2, ZFP36L2, ANLN,
CACNG4, CEP128, HARS1, MICU2, UBR4, MICU1, TET3, FAM193A, PRKDC, KRTAP11-1, RNGTT, EDEM3, MIPOL1, SMC4, TMEM135, PTPN14, SFPQ, BBX, MINDY2, KIDINS220, SLC38A2, SEPTIN9, TBL1X, PHACTR4, FAU

Down-regulated or lower (499):
WDR26, ULK1, USP3, UBE3A, SLC38A12, PRICKLE2, YTHDC1, UBE2E2, MTBP, SCD, PAPSS2, MTHFD1L, EDA, LIN7A, AP1S1, ELOF1, CSNK2A2, PRPF40A, BCL2, PTK2, AFF1, WIPI1, G3BP1, PRKRIP1, FCHSD2,
KRT8, EMC3, FLNB, HNRNPF, GTF2IRD1, IFT43, MED27, TUBA1A, WWP1, SLC24A3, USP54, NT5C3A, SNRNP70, SLMAP, EVL, DNAJC2, SHANK2, MBNL1, PDXDC1, NPNT, LMNA, CPLANE1, RPL35, MRPS34, MALRD1,
APBB2, VTI1A, PTPRG, ATOSA, PCBP3, TMEM245, TMEM164, SLC35E1, HCFC1R1, ANKRD27, ATP2A2, ANAPC5, CAPN8, SLC4A7, DLGAP3, RYBP, RANBP9, HNRNPLL, SLC1A5, DSTN, ADGRL1, NR4A1, ZNF609, EZR, YWHAZ,
NECTIN2, PBRM1, NRBP1, MECOM, MBTPS1, HS6ST3, MED13L, NMD3, ABCC5, MAN2B1, TPM1, KYNU, PIAS1, ZNF512B, PDZRN3, INPP4B, SPSB1, CTCF, PITPNA, VMP1, DHX32, CA12, PHLPP1, ASXL2, PACS1,
EIF3B, ZNF721, ZC3H13, COASY, GSTZ1, SULF2, PSMC5, ZER1, SH3GLB2, DIP2A, PPP2R5E, LGALS3, EIF3H, PPP4R1, RAB40C, ITPRID2, MTRFR, XIAP, MSI2, ORC5, SNRPD2, BZW2, MATN2, GRB2, TMED8,
GINM1, BLTP1, ZDHHC16, UVRAG, PRKCE, RHPN2, GATA3, PLCB1, VPS50, EEF2, FGF12, NUMB, RPL5, GPC6, TPM4, CLIC1, MRPS21, PAWR, SNW1, CDKL1, BAZ2A, EYA2, UNC45A, STRBP, CAMSAP2,
MIDN, SLC44A2, MSL1, FBXO34, MCM6, DHX15, TLE5, SMARCD2, SPTLC2, ADAM10, ADIPOR2, CLSTN2, CCND1, RFX7, PKM, TULP4, CEMIP2, WDR59, ZMYM2, CARMIL1, TRIP11, UBE2D2, IRS1, HMGB1, VPS37A,
PLEKHB2, MAP7, RICTOR, RNF13, ARHGAP24, PRKAG2, USP9X, PHF14, ADNP, MIPEP, LRRC58, PPM1D, ADCY9, GNAS, DTNB, PCYT1A, IGFBP4, CACNA1D, RUNX1, AMMECR1, HERC1, PPM1G, PIP4K2A, IPO9, PPIA,
PCED1B, PHAX, GOLGB1, KTN1, PTPN4, TENM3, GRHL2, IFNAR1, ATP8B1, RAB6A, PPA2, SFI1, PIK3CB, PTTG1IP, MPHOSPH10, OS9, IFI27, NPM1, SLC25A25, ABTB2, NKTR, ARPC3, UBP1, USP25, VPS51,
TOM1L2, ACACA, ISG15, IDI1, BCAS3, TRAPPC9, RNF213, MEIS2, SLC24A1, EXOC3, CRK, IGF1R, CELSR1, HSPA5, LPCAT1, REV1, MYO9A, ADD1, NEDD4L, MAP2K1, HSPB1, CSDE1, PDLIM5, ABCA3, ELOVL5,
SAFB, GRINA, TGFB1, AP2A2, LITAF, KLHDC10, SCYL2, NDUFS5, CXXC5, BMP7, NUP58, UQCRC1, PFKFB3, SERPINA3, VPS54, ERBB4, NHSL1, WWOX, RPL22, LRMDA, ZNF148, JUP, PDXK, RAPGEF1, SRP54,
WWC1, YME1L1, EXOC6B, UGCG, STAT3, BMERB1, DNM1L, NHERF1, HID1, HSD17B4, PLXDC2, SH3KBP1, RTN3, PKP4, SPTSSB, SDK1, UGGT2, TMEM63A, TFAP2C, SLC30A5, IFI6, TMEM248, LRP1B, FOS, EEIG1,
RMND1, PHC3, VCL, FBP1, KRT18, SLC9A7, ABCC1, ZC3H18, B4GALT1, KDM6A, RPS6KB1, GAN, SERP1, GARNL3, RPS8, ITGB5, PLCXD3, PCNX4, AKR1A1, CASK, HSP90AA1, FBXW4, RPL4, HSPD1, UBAP2L,
PTMS, PSEN1, UBE2N, RXRA, CLTA, PPDPF, GLCCI1, TMEM205, TWSG1, NOP58, RGS6, TIMP3, DMXL1, KLHL8, EIF5B, CSNK1A1, HSF1, MAML3, CDK6, SQSTM1, PTRH2, MKLN1, GMDS, CAMKMT, UBC,
HADHA, ZZEF1, KIF1B, RABEPK, COLGALT1, CAMK2G, CANX, LRP6, HOMER1, ECHS1, SUMF2, OGT, ANKRD11, MYH9, SUCLG2, SENP6, CLIC4, TAF7, FZR1, EPS15L1, ESPN, VPS13C, COG7, DAAM1, PARD6B,
HIP1, GTF3C1, ABHD17C, MROH1, NDUFV3, S100A11, IRF2BPL, ZNF33A, PDCD4, ILF3, HNRNPU, LGALS3BP, EMP2, VEGFB, SFTPA2, RAB2A, SAPCD2, RPRD2, HIF1A, WASHC5, LDLR, KDM5B, HIPK2, TMEM165, MAP4K4,
DTNA, TRIM24, STAU1, CNKSR3, SMC6, SIPA1L1, ASH1L, KIF23, DSPP, SARS2, CDC42BPB, MYO6, MAPKAP1, AZIN1, MAP4, SLC6A4, OSBPL10, MAP4K5, GCH1, HIVEP3, FUT8, TNRC18, LANCL2, EIF3E, THRAP3,
KLHL5, DLG5, ESRP1, UGDH, DDX27, LMCD1, RRP7A, STAT1, DOCK1, STRN3, GALNT1, PSMC3, SH3BGRL, NRDC, TIPIN, ATP13A3, EIF2S1, EEF1A2, ETF1, STX5, GFRA1, USP37, MIER1, LURAP1L, EPHA4,
AARS1, FRK, TASP1, CDYL2, PAPOLA, DPYD, SVIL, ENO1, ARFGEF2, ASXL1, RSL24D1, SPIRE2, NCOA3, TIAL1, FERMT2, NUDCD3, TBC1D9, ADCY1, PFDN4, DDX5, NCOR1, MYL12A, ARGLU1, OPA3, RHOBTB3,
PRRT3, SNX5, NSMAF, THOC7, KAZN, STOX2, APPBP2, ATXN3, RIPOR3, FOXO1, S100A10, ACTR3B, NPAS3, HDGFL3, GPHN, KRT19, RB1CC1, SERBP1, NRIP1, IQCN, ZRANB3, RALGPS2, FYCO1, SF3A1
